Organism: Homo sapiens
Source: Enrichr library LINCS L1000 Chem Pert
Set type: genes differentially expressed after treatment with a drug or compound
Resource: https://clue.io/

Up-regulated or higher (73):
- MARS1 (methionyl-tRNA synthetase 1)
- KDM3A (lysine demethylase 3A)
- DPT (dermatopontin)
- LMO4 (LIM domain only 4)
- COPS7B (COP9 signalosome subunit 7B)
- ING1 (inhibitor of growth family member 1)
- SLC27A3 (solute carrier family 27 member 3)
- CEP63 (centrosomal protein 63)
- GGCX (gamma-glutamyl carboxylase)
- ICA1 (islet cell autoantigen 1)
- SLC1A4 (solute carrier family 1 member 4)
- ID3 (inhibitor of DNA binding 3)
- LOX (lysyl oxidase)
- LSM14A (LSM14A mRNA processing body assembly factor)
- MLX (MAX dimerization protein MLX)
- ATG3 (autophagy related 3)
- BBIP1 (BBSome interacting protein 1)
- PNLIPRP2 (pancreatic lipase related protein 2 (gene/pseudogene))
- MICALL1 (MICAL like 1)
- ITCH (itchy E3 ubiquitin protein ligase)
- KBTBD2 (kelch repeat and BTB domain containing 2)
- MTNAP1 (mitochondrial nucleoid associated protein 1)
- CSF2RA (colony stimulating factor 2 receptor subunit alpha)
- PPP2R5D (protein phosphatase 2 regulatory subunit B'delta)
- MFNG (MFNG O-fucosylpeptide 3-beta-N-acetylglucosaminyltransferase)
- CCDC91 (coiled-coil domain containing 91)
- EIF4B (eukaryotic translation initiation factor 4B)
- CCNH (cyclin H)
- ASAP2 (ArfGAP with SH3 domain, ankyrin repeat and PH domain 2)
- FGFR2 (fibroblast growth factor receptor 2)
- ACTB (actin beta)
- IL22RA1 (interleukin 22 receptor subunit alpha 1)
- AAK1 (AP2 associated kinase 1)
- IFI44L (interferon induced protein 44 like)
- TM4SF1 (transmembrane 4 L six family member 1)
- CLEC4A (C-type lectin domain family 4 member A)
- DOCK6 (dedicator of cytokinesis 6)
- SFRP1 (secreted frizzled related protein 1)
- DIMT1 (DIM1 rRNA methyltransferase and ribosome maturation factor)
- IPPK (inositol-pentakisphosphate 2-kinase)
- CNOT3 (CCR4-NOT transcription complex subunit 3)
- DNPH1 (2'-deoxynucleoside 5'-phosphate N-hydrolase 1)
- INF2 (inverted formin 2)
- TBC1D1 (TBC1 domain family member 1)
- DPY19L2P2 (DPY19L2 pseudogene 2)
- BCAN (brevican)
- ABCC6 (ATP binding cassette subfamily C member 6)
- GNAQ (G protein subunit alpha q)
- KNOP1 (lysine rich nucleolar protein 1)
- KRIT1 (KRIT1 ankyrin repeat containing)
- CACNA1I (calcium voltage-gated channel subunit alpha1 I)
- CNOT8 (CCR4-NOT transcription complex subunit 8)
- ADGRB1 (adhesion G protein-coupled receptor B1)
- FERMT2 (FERM domain containing kindlin 2)
- HLA-DRA (major histocompatibility complex, class II, DR alpha)
- ID4 (inhibitor of DNA binding 4)
- CLIC1 (CLIC family member 1)
- DNMT1 (DNA methyltransferase 1)
- CDK5R1 (cyclin dependent kinase 5 regulatory subunit 1)
- DNTTIP2 (deoxynucleotidyltransferase terminal interacting protein 2)
- CACNB1 (calcium voltage-gated channel auxiliary subunit beta 1)
- LIN7A (lin-7 cell polarity scaffold A)
- KLHL27 (kelch like family member 27)
- PRKAR1A (protein kinase cAMP-dependent type I regulatory subunit alpha)
- ALOX5AP (arachidonate 5-lipoxygenase activating protein)
- CAPN1 (calpain 1)
- ZNF329 (zinc finger protein 329)
- LAMB1 (laminin subunit beta 1)
- KCNMA1 (potassium calcium-activated channel subfamily M alpha 1)
- COPS8 (COP9 signalosome subunit 8)
- DDX28 (DEAD-box helicase 28)
- FAM120A (family with sequence similarity 120 member A)
- TPD52L2 (TPD52 like 2)

Down-regulated or lower (54):
AGL, ANKLE2, PUM2, ANKRD10, CASP6, ATXN7L1, ACSBG1, IGLV6-57, KDELR2, AQP1, CD86, PPP6R1, AIF1, UTP25, MROH9, CENPS, AGAP2, SIKE1, ARPP19, F11R, DNAJC4, EPHA3, BNC2, APC, ASPA,
GBE1, DSCR4, PLXNA1, AGRN, CPA2, NOL3, TNFRSF4, PPARD, ATP6V0A1, APEH, ATP6V1F, PAPPA2, AP3S2, DRD1, KBTBD11, IDH2, ALDH3A2, ITM2B, HADHA, HHEX, B3GALT1, RAB11FIP2, RNH1, ETHE1, ATXN10,
CGGBP1, CCDC81, ERG, APOF

Gene set: CPC020 HA1E 6H-iproniazide phosphate-10.0
